Organism: Homo sapiens
Source: Enrichr library FANTOM6 lncRNA KD DEGs
Set type: genes differentially expressed after knockdown, knockout, mutation or overexpression of the named gene
Resource: https://fantom.gsc.riken.jp/6/

Up-regulated or higher (5):
MTND1P30, NUDT7, RPL14P1, TCEAL7, VSIR

Down-regulated or lower (48):
ZNF133, SLC37A3, TTLL5, SUGT1P3, SCUBE3, TMEM131L, DICER1, WDFY3, ADAMTS12, NUP50-DT, ERCC3, FBXW4, MAGI1, ZNF148, VEGFA, TAF6, CCDC149, INO80D, CLCN6, CCDC57, FMN1, DPH5-DT, DGKH, LRBA, PRORP,
BTBD9, DGKD, ELP4, PRSS3, KMT2D, ZFHX3, NAA35, ZNF763, TRIM33, MIR31HG, UBE2E2, MLH1, AMOTL1, RFC3, CHMP1A, DZIP1L, FTX, FSIP2-AS2, ZNF700, PRDX6-AS1, EBF1, ARHGAP22, MAPK9

Gene list: AC007879.7-ASO_G0229647_06-DEGs
